# MCF7 TAK-901 1ΜM 24H

Organism: Homo sapiens
Source: Enrichr library Sciplex Drug Perturbation Signatures 2025
Set type: genes differentially expressed after treatment with a drug or compound
Resource: https://jaspar.elixir.no/

Up-regulated or higher (499):
ITCH, GPBP1, NIPBL, COX8A, MARK3, TRAPPC9, SPAG9, MBNL1, TMED10, SYNPO2, H2BC8, PPP1R10, PPP6R3, PDE7A, FAM107B, RABEP1, ELF3, NR4A2, YES1, NMD3, GTF2F2, MACC1, THSD4, CAMK2D, AFF4,
B4GALT1, THOC2, RAP1B, PATJ, FAM222B, SLMAP, TMEM117, GLCCI1, FOXA1, LRBA, BMPR1B, MBD5, RRM2B, RAI1, CD55, GULP1, PACS1, FUT8, MLXIP, ZNRF2, CCNC, DCAF7, SNX17, YWHAZ, NUMB,
WDR70, FXYD3, ADAMTS9, FBXW8, PAWR, JAK2, CATSPERB, PLCB1, N4BP2L2, RPS28, PAK4, ATG7, TSC2, SGMS1, RPS6KA2, NOCT, SEC61A1, IER3, ZBTB10, TOB1, EVL, ACAP2, PTPRF, XBP1, ABL1,
H2BC5, ARHGAP12, PHEX, ACTN4, CTPS2, MUC5B, EIF2AK3, ZKSCAN1, LARP4B, KDM7A, RPL15, SLC19A2, YME1L1, DCDC2, MGAT4A, LMNA, ATP2C1, CRTAC1, DDX5, H4C8, ABCC1, RAD51C, TBC1D5, ATP5MC2, VPS13A,
HERC4, UBR3, PKIB, DCAF10, SQSTM1, NR3C1, ELP2, YIPF5, CCDC170, ARF1, FAM174B, CCDC47, CACNA1D, RPAP2, ZCCHC7, CELSR2, FOXP1, EMC3, NIPAL2, PTPN12, COL4A5, PIP5K1A, ERBB4, RGS22, TEX14,
FRYL, MED13L, CCNG2, RUNX1, CSNK1A1, RPS6KB1, DMGDH, LEPROT, LRP10, PDE8A, TRIM25, SRGAP1, HIF1A, AHI1, TMF1, WIPF1, PODXL, RNF115, FAM168B, PCMTD1, STXBP5, KCNK6, ACTR2, MYLIP, H3C12,
MRPS21, UBAP2, R3HDM1, RBL2, PPM1D, DOP1B, NR2C2, BCAS2, GDF15, ELOF1, HIBCH, RAB10, KMT2A, RALGAPA1, ZFYVE1, CTDSP2, ZSWIM6, MORF4L2, HS6ST1, STAU1, FNBP4, SRPK2, NUP54, SBF2, CLTC,
CALCR, ATG5, TBC1D8, TSLIG1, ERGIC3, ZDHHC17, KSR2, HEATR5B, RAB1A, KDM6A, CPEB4, STARD13, RNF130, CTBP2, SH3BP5, PREX1, GNB1, GFUS, MAPK8, KHDC4, ABCA5, ABHD17C, CNKSR3, PRPF3, NAV2,
COBL, RPS5, SEC14L1, NFE2L1, KMT2C, CARMIL1, EXOC4, PRCC, GLRA3, RHPN2, ARFGEF1, TAOK3, PGPEP1, NEDD9, UBA6, GPRC5A, KIF1B, VGLL4, RPL35, ARFGEF2, GNAI2, SPATS2, STAG2, LTBP1, WDR44,
SRP54, TUBD1, SEC23A, TAPBP, SPDEF, TMBIM6, ITPR2, APTX, CTNNA1, PSD3, GREB1, YIPF4, IRS1, ZSWIM5, RBM39, BASP1, KLK11, RPS15, RPL12, XIAP, DDB2, INSR, SYTL4, USP43, ITFG1,
ITGB5, CHPF, H2AC6, CPEB2, CACNB2, CST3, SVIL, STK38, DNAJB6, MYO6, REPS1, HIVEP2, SLC9A8, C1QTNF6, ESRP1, TRIM33, TPM4, TIPARP, RFX7, ITSN2, ZNF516, DUSP16, ARMH4, NUFIP2, RHBDD2,
VMP1, RNF114, AAGAB, CREB1, VPS45, ZFR, PLXNB2, ERC2, ELAPOR1, TRIM37, MDM2, TBC1D9, IGFBP4, HLA-E, TMEM131L, TP53, TCF25, SEC24D, CTSD, ZNF609, MYO1E, LARGE1, ZNF207, TJP1, GIGYF2,
NFAT5, MBTPS1, RANBP9, COX7A2, BABAM2, UBE2H, NPEPPS, GPR157, YAP1, METTL2A, CNNM2, SPINT2, GPD2, SLC24A3, CLDN3, SRGAP2, REEP3, MRPL13, ABHD2, USP34, PDE4C, GTPBP4, PDSS2, ADAM10, MYO16,
SLC25A2, ATP2A3, SLC7A2, STC2, DCAF5, FOSL2, AEBP2, TFF1, RGS6, CHD6, PRPF6, GREB1L, BCL2, ENSA, NOS1AP, PTPN4, MYOF, DLG5, SPPL2A, LRRFIP1, ABLIM2, MSI2, MAPKAPK2, LLGL2, IREB2,
ZFHX3, DOCK6, SPOPL, CUX1, CLDN7, ASXL1, DRAM1, ZNRF1, KIAA0232, TRIQK, OPHN1, PTTG1IP, CDK7, ATP13A3, SGPP1, SPATA7, SESN1, RPL23A, DENND4A, PRSS23, MED13, FLNB, ATXN3, EIF4G3, USP48,
EEIG2, DIP2B, TBL1X, HOOK2, HERC1, VTI1A, TOP1, KIAA0319L, MLPH, NT5C2, ZFAND3, BRWD1, RCOR1, HSF1, PTEN, HDAC8, MREG, BMERB1, MAN2C1, GRN, TIMP3, MAP4K3, DEPTOR, TAF15, DSCAM,
CCNK, PCNX2, PLIN3, JMJD1C, APPBP2, MIDEAS, ESYT2, ABHD18, RPS11, RAD23B, ACYP2, MVD, ISG20, SIK3, LRCH3, ZBTB35, RPL37A, SLC38A1, ATP8B1, CEMIP2, RPL18A, MBOAT1, MAP3K8, ATRNL1, RPS9,
UBC, OSBPL10, ANKIB1, NFKBIZ, CLU, SEC31A, SEPTIN9, LTAP1, SIPA1L1, CEP95, RBM33, CREBBP, WWP1, UNC13B, RAB3GAP1, MBTD1, MKNK2, RNF149, ZDHHC12, CLPTM1, ERBB3, RNFT1, NAV1, TMEM120B, IRS2,
SLC7A5, SIAH2, AREL1, TBL1XR1, TENM3, KIAA1217, PBX1, CPE, COX6C, RPRD1A, RPL37, LMBR1, RPL30, ZMYM2, PDLIM5, CEP104, ARIH1, EEIG1, KMT2E, NUCB2, ESR1, LPGAT1, SLC39A6, MAST4, CSTPP1,
RAB11FIP1, KDM4B, RBM47, NBEA, PIEZO1, ECD, FARSB, SGCG, RPLP0, BAG1, APOD, HSPA9, SLC26A2, ATOSA, MINDY2, PDCD4, IGF1R, NAALADL2, PRKAR1A, TRIM26, AKAP9, IQANK1, PNPLA7, TMEM87A

Down-regulated or lower (497):
ABCA12, ABCC5, ABTB2, ACTG1, ACTN1, ADCY1, ADCY9, ADGRG6, ADIPOR2, ADPGK, AGAP1, AGR2, AHNAK, AK1, AKAP1, AKT1, AMZ1, ANAPC5, ANKRD11, ANKRD52, ANP32B, ANXA2, AOPEP, APBB2, AREG,
ARHGAP11B, ARHGAP35, ARID1A, ARID5B, ARL15, ARSG, ASH1L, ATAD2, ATF7IP, ATP1A4, ATP1B1, ATP2B4, ATP9A, ATXN7L1, BARD1, BAZ1A, BCAS3, BCAS4, BCL7A, BCR, BLM, BMP7, BMPR2, BPTF, BRCA1,
BRCA2, BRIP1, BSG, BUB1B, BUB3, CA12, CACNG4, CADM1, CADPS2, CALM2, CALR, CAMSAP2, CAPZB, CCND1, CCNI, CCSER1, CCT7, CD164, CD63, CDK13, CDK5RAP2, CDK6, CDT1, CDV3, CENPO,
CENPP, CEP350, CHCHD3, CHD1L, CHD4, CHD7, CHEK2, CHLSN, CKAP4, CLASP1, CLOCK, CLSTN1, CMC2, CPA6, CSE1L, CSNK2A2, CTBP1, CTNNA3, CTNNB1, CTNND2, CXXC5, CYB5B, CYP1B1, CYRIB, DAAM1,
DDX6, DGKE, DIAPH2, DICER1, DIDO1, DNAJC1, DNAJC22, DNMBP, DNMT1, DNMT3A, DSG2, DSPP, DST, DTNB, DYNC1H1, E2F3, ECE1, ECHS1, EEF2, EIF3I, EIF4G1, EIF5B, ELOVL6, EMP2, ENO1,
EPHA4, EPHA7, EPRS1, EPS15, EXOC6, EXT1, EZH2, FANCA, FANCC, FANCD2, FANCI, FAU, FBXL17, FBXO16, FCHSD2, FGF12, FGF13, FLNA, FOXN3, FOXRED2, FRMD5, FUS, FYCO1, FZR1, GALNT6,
GAPDH, GAPVD1, GATAD2B, GCC2, GDI2, GEMIN5, GEN1, GFRA1, GINS1, GIPC1, GLG1, GNA14, GNAQ, GNGT1, GOLM2, GPC6, GPR137C, GRHL2, GSE1, GTF2IRD1, H2AJ, H2AZ1, H3-3B, HACD2, HCFC1,
HDGF, HDLBP, HLCS, HLTF, HMCN1, HMGB1, HMGN1, HNRNPA1, HNRNPA2B1, HNRNPAB, HNRNPD, HNRNPR, HNRNPUL1, HSP90AA1, HSP90AB1, HSP90B1, HSPB1, HSPD1, HSPH1, IDH2, IFI27, IFI6, IFITM3, IGFBP5, IGSF3,
ILF3, INPP4B, IQGAP1, ITGB1, ITGB4, JAK1, JARID2, KIF20B, KLHL22, KNOP1, KNTC1, KRT18, KRT19, KRT8, KRT80, KTN1, KYNU, LAPTM4A, LARP1, LDHA, LDLR, LDLRAD4, LMNB1, LOC112694756, LPCAT1,
LRIF1, LRP1B, LRRC75A, LY6E, MACROD1, MAGI3, MALRD1, MAP3K1, MAP3K2, MAP3K20, MAP4, MAP7, MARCKS, MAZ, MBNL2, MCM10, MCM4, MCM7, MDK, MGAT5, MICAL3, MKI67, MLLT3, MMS22L, MPP2,
MRPS18B, MRPS25, MRTFA, MTDH, MTHFD1, MUC1, MUSK, MYB, MYL6, MZT2A, NAA50, NALF1, NCAPD2, NCAPG2, NCOA3, NEBL, NELFCD, NFATC2, NFIB, NHP2, NHSL1, NIBAN2, NINL, NIPSNAP1, NOP58,
NOTCH2, NR2F2, NRBP1, NRCAM, NRG3, NRIP1, NRP1, NSD2, NSMCE2, NTN1, NUCKS1, NUP188, NUP210, NXNL2, P4HB, PA2G4, PABPC1, PALLD, PARD6B, PBX3, PDIA6, PDS5B, PDXK, PERP, PFKP,
PHACTR2, PHB2, PHIP, PI4KA, PICALM, PIGM, PIK3CB, PKM, PKN2, PLEKHA5, PLEKHH2, PLK2, PLXDC2, PMEPA1, POGZ, POLA2, POLK, POTEF, POU2F1, PPDPF, PPIB, PPM1G, PPM1L, PPP1R13B, PPP1R14B,
PPP2R5C, PRC1, PRKCSH, PRKD2, PRKDC, PRKRIP1, PRMT2, PRR11, PRRC2B, PRRT3, PTMA, PTPRA, PTPRK, PTRH2, PUS7, PXDN, QKI, R3HDM2, RAB14, RABGAP1L, RAD21, RAD51B, RANBP17, RAPGEF1, RAPGEFL1,
RASAL2, RBL1, RDX, REST, RFC2, RFWD3, RHOBTB3, RMND1, RNASEH2A, RNF24, ROCK1, RPL34, RPL5, RPL7L1, RPLP1, RPS12, RPS17, RPS25, RPS29, RPS3, RPS7, RPS8, RPTOR, RRBP1, RRM1,
RSF1, RSRC1, RSU1, RTN3, RTN4RL1, S100A10, S100A11, SACK1B, SAMD1, SAP130, SASH1, SCAI, SCD, SCUBE2, SDF4, SEMA3C, SERPINA3, SF3B3, SH3BGRL, SH3RF1, SHISA9, SIDT1, SKA2, SLC19A1, SLC1A5,
SLC4A7, SLC52A2, SLC7A1, SMAD3, SMC1A, SMC4, SMURF2, SMYD2, SMYD3, SND1, SNX29, SOX4, SPNS1, SPTBN1, SQLE, SRMS, SSR2, ST8SIA4, STAT1, STK24, STYXL1, SULF2, SUMO2, SYNCRIP, SYNE2,
SYT12, SYTL2, TACC1, TANC2, TBCD, TCF7L1, TCF7L2, TEAD1, TEAD4, TET2, TET3, TGOLN2, THBS1, THRB, TIAL1, TIAM1, TMCC1, TMED8, TMEM132A, TMEM150C, TMEM260, TMEM64, TMPO, TMPRSS4, TMSB10,
TMSB4X, TOM1L2, TOP2A, TOP6BL, TOPBP1, TPBG, TPD52L1, TPI1, TPM3, TPR, TPT1, TRAP1, TRERF1, TRPS1, TSC22D1, TUBA1B, TUBB, TUBB4B, TUFM, UBA2, UBE2K, UBE2L3, UBL3, UGGT2, ULK4,
UNK, USP3, USP32, USP37, UTRN, UVRAG, VAV2, VPS72, WAPL, WDHD1, XPO1, XRCC4, XRCC5, YWHAE, ZFP64, ZMYND11, ZMYND8, ZNF142, ZNF367, ZNF710, ZNF804B, ZNRF3
